BRD-A17883755_Lenalidomide_HCC515_24.0_h_177.6_um
Homo sapiens, Harmonizome dataset LINCS L1000 CMAP Signatures of Differentially Expressed Genes for Small Molecules

Set type: small molecule perturbation
Association: gene-small molecule associations by differential expression of gene following small molecule perturbation
Measurement: gene expression by L1000 assay

Increased expression (18):
C3, CDH3, EPCAM, FKBP5, GLUL, IGHM, LTF, MAOA, MUC1, RHOB, S100A7, S100P, SCNN1A, SERPINA1, SERPINA3, SLC27A2, TSC22D3, ZBTB16

Decreased expression (22):
- GAP43 (growth associated protein 43)
- NPAS2 (neuronal PAS domain protein 2)
- LYPD1 (LY6/PLAUR domain containing 1)
- TPM1 (tropomyosin 1)
- CSRP1 (cysteine and glycine rich protein 1)
- CHAC1 (ChaC glutathione specific gamma-glutamylcyclotransferase 1)
- GNG11 (G protein subunit gamma 11)
- AMIGO2 (adhesion molecule with Ig like domain 2)
- GATM (glycine amidinotransferase)
- ANXA1 (annexin A1)
- PTN (pleiotrophin)
- KLK11 (kallikrein related peptidase 11)
- SRGN (serglycin)
- ARL4C (ARF like GTPase 4C)
- COL1A2 (collagen type I alpha 2 chain)
- WT1 (WT1 transcription factor)
- GBP2 (guanylate binding protein 2)
- NTS (neurotensin)
- COL5A2 (collagen type V alpha 2 chain)
- SERPINE2 (serpin family E member 2)
- BCAT1 (branched chain amino acid transaminase 1)
- ID4 (inhibitor of DNA binding 4)
